# Candesartan-1300 mg/kg in CMC-Rat-Heart-3d

Organism: Rattus norvegicus
Source: Enrichr library DrugMatrix
Set type: genes differentially expressed in rat or human cells and tissues after a compound
Resource: https://ntp.niehs.nih.gov/drugmatrix/

Up-regulated or higher (298):
Akr1a1, Sae1, Ctnnal1, Cxxc5, Btg2, Ubqln4, Churc1, Zfand6, Paqr6, Egln1, Hsbp1, Irx4, Ndufaf8, Jade1, Cavin3, Pcbp1, Ankmy2, Stmp1, Sh3bgr, Mrps35, Nedd4, Acad8, Timm21, Arid2, Auh,
Col6a1, Cox6a2, Sparcl1, Phb2, Kansl2, Gpcpd1, Folr1, Rnps1, Pts, Psme1, Rpl23, Mgp, Timm17a, Tpd52l1, Tns1, Ndufa10l1, Tcp11l2, Mrpl15, Ets2, Hbs1l, Amfr, Tnfsf12, Puf60, Tmem50a, Fhl2,
Rnf10, Cpne3, Ndufb11, Tagln2, Abra, Mrpl43, Dsp, C17h6orf62-ps1, Dlc1, Hspb6, Armc10, RT1-Da, Eef1b2, Vdac2, Atp6v1f, Esd, Rsrc2, Ube2b, Ppa1, Fh, Cdc42ep3, Rrad, C13h1orf115, Xirp1, Txnip,
Pmpca, Podxl, Atp5mc1, Zfp36, Col6a3, Bnip3l, Ldhb, Pgap6, Sub1, Cmbl, Ddx6, Poglut3, Csde1, Lix1l, Cox14, Tle5, Atp5f1c, Wdr83os, Depp1, Clpp, Mylk3, Gatad2b, Lman1, Clp1, Rxrg,
Dusp7, Htra3, Rps3a, Ybx1, Aifm1, Qki, Rd3l, Gpc1, Pgam1, Nrep, Atf3, Slpi, Banf1, Tmem147, Mrpl18, Fam111a, Rheb, Rbpms2, Fth1, Stat3, Esam, Thada, Agrn, Optn, Sod1,
Palm2akap2, Srgn, Jun, Cisd1, Snw1, Sec11a, Copz2, Pxdn, Lmod2, Stard7, Bri3, Rnpep, Anapc5, Nsmce1, Cavin2, Etfb, Slc4a1ap, Lypla2, Ppp1r3c, Txlnb, Pdlim3, Adamts1, Mrpl42, Prdx1, Ndufa5,
Tcp1, Cdv3l1, Tfrc, Asic3, Bmpr2, Tmcc2, Ndufb8, Calm3, Coq7, Ak3, Ppp3ca, Enc1, Psmd2, Tgm2, Rab29, Hmga2, Ifit2, Sgcb, Trim63, Bag3, Cox5a, Mcrip2, Sdhd, Nudt4, Sertad1,
Adprs, Cdkn1a, Rbm8a, Uqcrh, Mef2a, Ldha, Cr1l, Park7, Med1, Ctsl, Eif3h, Ptp4a3, Fhl1, Klf4, Tmem82, Ddit4l, Zfx, Ndufa3, Map2k1, Rps11, Acat1, RGD1561181, Ppp2ca, Hhatl, Ndufs7,
Pccb, Atp6v0b, Ppp1r14c, Rps8, Ehd4, Rbpms, Fyttd1, Fech, G0s2, Dst, Micos10, Pyroxd2, Hdac5, Cdc42, Coa5, Eif2s2, Mdh1, LOC690109, Prph, Ybx3, Anapc11, Cd53, Glul, Sptbn1, Pacc1,
Tmem11, Arl2bp, Igfbp6, Tmem256, Sik1, Itpa, Ndufb5, Atp5f1a, Sesn1, Trnt1, Napa, Lamtor1, Rpl39, Clpx, Pde4b, Itga7, Trappc2, Acaa2, Sumo3, Coq10a, Vegfa, Wls, Eif3g, Trim72, Klf9,
Gbe1, Tcf4, Pgm5, Nap1l4, C1qbp, Mdh2, Ube2j2, Ramp2, Gstp1, Hypk, Polr2c, Ccnt2, Macrod1, Ndufb7, Cdk11bl1, Aldh6a1, Lmcd1, Vdac3, Etf1, Fos, Hadhb, Msl2, Apoo, Gabarap, Cryab,
Galnt2, C20h6orf136, Ndufs2, Ube2f, Pdlim1, Mat2b, Hnrnpm, Atp5mc3, Phlda1, Gfm1, Rgs2, Man1c1, Mcee, Sdhb, Atp5po, Atp5mc2, Lrpprc, Eif5, Cox8b, Itm2c, Txn1, Tsc22d4, Ifrd1

Down-regulated or lower (302):
Fundc1, Selenop, Ciao2b, Ppfibp1, Me3, Rps7-ps20, Atp5f1d, Ywhah, Pttg1ip, Srsf11, Atp1b1, Acsl1, Mlycd, Csrp3, Myh9, Eif5b-ps1, Arhgap21, Dohh, Gpx3, Vps51, Igfbp5, Pecr, Cops4, Cpt1b, Bsg,
Ctbp1, Cs, Suclg1, Cmc1, Ndufs6, Ndfip1, Mpc1, Ubr5, Immt, Ldb3, Smad5, Ndrg4, Nav1, Hipk3, Itgb1, Kcna2, Mrpl11, Phpt1, Capn15, Sparc, Arf5, Hnrnpa1, Acads, Mettl3, Srsf5,
Arap1, P4hb, Arl8b, Rab5if, Atp5mf, Mlip, Sccpdh, Samm50, Ola1, Spop, Sdf4, Trex1, Vegfb, Dpp7, Mmp15, Zeb1, Mtus1, Csrp1, Shb, Grpel1, Slc25a3, Ran, Tnni3, Hrc, Rpl10,
Dstn, Fblim1, St3gal5, Pln, Mob4, Kmt5a, Farsb, Tmem41a, Itgb1bp1, Zfc3h1, Nr0b2, Emc10, Ovca2, Sln, Tspan12, Rps10, Mrps7, Ibsp, Mybpc3, Slc25a20, Btf3, Copb2, Eln, Slc38a2, Got2,
Phlda3, Pitpnb, Ndufb10, Egln3, Cd36, Dlat, Dffa, Tuba1b, Rexo4, Smtn, Smim7, Ppp1cc, Dnaaf9, Hspb7, Tln1, Scoc, Asb8, Ccng1, Cidea, Clic4, Myh11, Alkbh3, Rpsa, Pacsin2, Ehd2,
Casq2, Idh3g, Shank3, Plec, Btbd1, Myadm, Rpl10a, Prpf39, Timm10, Wdr12, Acadl, Pklr, Myl3, Ppp1cb, Sugp2, Mavs, Ca3, Gja1, Mmp2, Inpp5a, Pdk1, Txndc12, Habp4, Dnajc15, Copa,
Nek9, Cpt2, Tardbp, Hspb8, Fyco1, Rpl6, Akt1, Ndufv2, Isca1, Git1, Fbl, Tagln, Selenow, Slain2, Fkbp1a, Rcan2, Sdcbp, Hspa5, Crat, Phospho1, Tspan3, Hcfc1r1, Fads3, Kdelr1, Eci3,
Adora3, Hand1, Strip1, Tmem38a, Zfp142, Fzd5, Cavin1, Hmgn3, Uqcrc2, Actn2, Pdk2, Rab11b, Flna, Pecam1, Col14a1, Psmd12, Arl6ip5, Eif4e2, Tacr1, Med25, Hltf, Rtl8a, Tpm2, Clu, Kgd4,
Glod5, Fabp4, Scp2, Ankrd10, Ppif, Amhr2, Cox7b, Ltbp4, Mrpl16, Actl6a, Pnrc2, Fam76a, Map1a, Pfkm, Ttc1, Psma5, Rpl12, Plat, Creg1, Bola3, Chchd3, Ints14, Obscn, Tmed2, Chkb,
Akr1b1, Selenof, Htra1, Apoe, Jam2, Kmt2b, Ppm1b, Rps19, Tubb4b, Acta1, Araf, Cstb, Tfam, Pabir1, Pmp22, Chmp5, Pgk1, Popdc2, Tpm1, Slc12a7, Neurl2, Anxa5, Rbis, Rack1, Nnt,
Dhrs11, Sorbs2, Rnf7, Serf2, Hspb3, Tnnt2, Grn, Cops2, Alas1, Sorbs1, Tmem14c, Penk, Canx, Nlgn2, Babam2, Rps6, Gclm, Ptgis, Atp2b1, Nisch, Spink8, Swi5, Hk1, Ankrd9, Slc35f5,
Urgcp, Lsm5, Ucp1, Hacd1, Plekhf1, Bag6, Acadm, Vim, Chchd4, Tsc22d1, Ckm, Slc16a1, Rhoa, Nfib, Slc4a3, Serpinh1, Hspe1, Dusp3, Pdia3, Chst10, Tmod4, Hspa8, Ldhal1, Kank1, Scn1b,
Lamb2, Dnpep
